Organism: Homo sapiens
Source: Enrichr library HDSigDB Human 2021
Set type: gene signatures collected for Huntington's disease research
Resource: https://www.hdinhd.org/

Genes (846):
ZNF511, CLDN7, ARHGAP45, XRCC3, CD63, BACE2, CCHCR1, SAMD1, NIBAN2, STARD8, NECTIN2, E2F4, MT3, HSPB1, ADAMTS2, SIRT6, RACK1, TYK2, FKBP4, FGR, SF3B4, CEBPD, CCL17, STK11IP, POLR2H,
DTX2, NBEAL2, LCN6, ADRA2C, GAREM2, BCL6B, PIK3R5, FOXD4L6, PHF21B, LAT2, SLC25A39, AEN, TUBA1C, MAFF, INPP5D, EPS8L1, HMG20B, GPR35, COLGALT1, PRDM16, DRAM1, LAMB2, SAT2, HEYL, GIMAP5,
RHBDF1, COL5A3, CHST14, HIF3A, ITPKB, ATF4, RGS9BP, FOXD4L4, LIME1, PGPEP1, KLF15, SMO, IRF5, SIRT4, TEAD2, JDP2, ARID5A, GPER1, CDA, DVL1P1, TRPM4, HHEX, ISY1, ARPC1B, ZNF768,
VPS37D, NUPR1, RGL2, PKN3, DOCK6, MTMR3, USF2, CARD10, TRABD, MMRN2, PHF1, FHOD1, TLR5, STXBP2, FOXD1, RHOC, MTSS2, TMEM161A, TEPSIN, METRNL, MEPCE, GSTP1, PCOLCE, ADAMTS10, GLI1,
PRPF31, THAP4, AUP1, KCNE4, PGGHG, TBC1D2B, DUSP23, HSBP1L1, PROSER2, GPR137, GMFG, CCND3, LINC01089, RBM6, KMT5A, AHSA1, UBQLNL, TP53I13, PPP1R14B, P3H2, TPRA1, NUDC, ICAM2, PBXIP1, SPAG5,
CNOT3, KLK14, BSG, ITGB5, GDPD3, MTA2, RASGRP4, TNFRSF10C, TNFRSF10A, RASSF1, S100A7, PEAR1, KAT2A, DDIT4, SUFU, EIF3G, SLC41A1, MOB2, STK11, BRD4, FBLN1, RPS16, RGS19, NXT1, OSBPL7,
CCDC102A, PALM3, DNAJB1, PLCB3, SELENBP1, CEL, ATOH8, EPHA2, HP, EFEMP2, RNPEPL1, SIGLEC5, HSPA1B, RNASET2, ASPRV1, EYA2, P3H1, PDGFRB, ZNF395, PEX6, PROCA1, DMPK, MICB, RAB13, SZRD1,
UCK1, MAP4K1, PXDC1, FOXD4L1, ANAPC16, DPP7, SASH1, DMRTC1B, IER2, MSI1, IRF3, SLC19A3, NRM, CLEC18C, AURKC, MED25, AK1, ZGLP1, VEGFB, CYP2S1, SPACA6, SLC25A41, BCL6, TTC28, PLEKHO2,
MAD2L2, G0S2, TMEM176B, GAS2L1, HYAL1, KLHL21, ISY1-RAB43, SCX, UBAC1, HSPB2, ENTR1, SLC7A9, HES7, TMEM176A, PAFAH1B3, HLX, ABCB6, HSPA1L, APOA1, CHIC2, SMG9, DOK1, ZRSR2, SPMIP10, CLU,
FSTL3, LPAR2, TMUB1, NR1H3, SLC4A11, FAM229A, PRKD2, DISP1, SMCO4, PAK4, POLDIP3, NUDT17, EGFL8, RCC2, FYN, ETHE1, SEMA3F, UPK1A, NFIL3, PNRC1, TLE3, PHLDB3, BRI3, PPP1R3D, NINJ1,
SORBS3, IL15RA, LAT, EHBP1L1, FOXF1, PLEC, FZD4, HOOK2, ZNF703, ZNF444, MFSD2A, FAAP20, PSPN, NAPSA, COPS9, RAMP3, SLC6A4, NFE2, PDGFRL, TTC38, TCIRG1, TNFSF12-TNFSF13, IFT140, MICA, ANGPT2,
STK38, SLC26A6, SAT1, PLA1A, PHPT1, TMEM81, FBXO2, PLK1, PPM1N, ANKLE1, CBX2, GLIS2, VAT1, SOX12, TACC3, ANKRD35, POLR2J2, NCF4, SIRT7, PRX, ACADVL, SBNO2, BCAM, SYTL4, LBX2,
CMTM3, IFI27L2, MORC2, SGSM3, FIZ1, DHRS4L2, DNASE1L2, GSTM2, SAFB2, ABCD1, SIX5, HDAC7, FTSJ3, UBALD2, IMPA2, SERTAD1, EPOR, EZR, EFNB1, SWAP70, PDE6G, SLC43A1, LMAN2L, SPINDOC, TCAP,
PGAP6, PPP1R3G, PMF1, GIPC3, DCXR, NPRL3, PLEKHG2, INHBB, CLDN5, ZNF787, SLC17A9, CXCL16, SMARCD3, PRR5, PABPN1, TMEM91, NACC2, PPBP, CDK10, DLL4, TCEAL9, NAALADL1, BOC, MKNK2, TNIP2,
CARD9, TFAP2C, GAK, HAUS7, CHEK2, ECE1, FAM43A, FCGRT, CCER2, CTDSP2, MAF1, MIIP, CD180, DHRS4, ITPRIP, DYNC2I2, PROB1, RARG, FRAT2, CLEC18A, SNHG3, INPP5E, PLIN2, SALL3, SLC43A3,
DPP9, DHX34, SNRPA, NFATC4, FXYD5, SHISA3, AXIN1, NAA10, TNFRSF10D, PRR14, PPP1R18, GALM, ATP13A1, OGFR, LYL1, HAUS8, NFKB2, RREB1, S100A7A, PYGO2, PLOD1, MLKL, RAB32, SIPA1, SPINK8,
TRIM28, FBXL7, LTBP3, NPC1L1, HSF1, SLC12A7, ADRB2, RCE1, TIGD5, AXL, ZNF205, USP21, PRRG4, PNPLA6, DEDD2, PTOV1, NFKBIA, EVC2, EPHX1, WHR1, DDX27, ARRB2, HIC1, MAP2K3, RUFY1,
SESN2, TMEM54, FNDC11, EMP3, SPR, PTBP1, VMO1, TMT1B, GRAMD1A, FKBP10, UBE2J2, NUDT16L1, MROH6, ITGA10, DDAH2, FGF17, TRIP10, C1QTNF12, IFI27, PARD3, NXF1, GRTP1, TMEM100, SYDE1, CSTB,
QRICH2, TRIM8, LGALS9B, TSC22D3, CDKN2C, ZNF358, PPP1R13L, ADAM33, MIA, SLFNL1, TGIF2, TMEM219, PRELID3A, TGFB1, IL2RG, RAB3IL1, CXXC1, MEF2B, TRNAU1AP, CHRNA10, UQCC3, ZCCHC8, TGIF1, MYO1F, MRPL38,
MCL1, S100A7P3, BORCS8-MEF2B, MT1X, ANKRD13D, RASAL3, PRSS42P, CXCR4, SLC50A1, SLC23A3, AKAP8L, BAG3, AKT1S1, HSPA1A, CDK11B, CCDC194, CD4, NAGS, COTL1, SERTAD3, TRIM47, BCL3, SLC3A2, DANCR, GGT5,
FZD2, TXLNA, PRICKLE3, EVA1B, PMF1-BGLAP, IHH, SCT, WAS, P4HA2, SEMA4B, S100A6, CD37, RNF166, TAF8, B4GALNT4, RAMP1, ZMYND8, FOXD4L3, RING1, SLC25A1, MOB3C, TNIP1, SIGLEC14, HDAC10, RCC1,
APEX2, GJA4, POLD1, CYBA, FKBP5, PTH1R, ANO2, CNOT12, ARL6IP4, MEX3A, DUSP9, TLE1, SNX33, FOXD4, ZNF438, DPAGT1, OR2H2, IL17RB, TM4SF1, GZMM, PCGF1, HSD11B2, CRELD1, SLC6A12, CPT1B,
CLEC18B, SIX4, TCF15, CRACR2B, ISYNA1, RFX2, SLC25A48, MSX1, FURIN, ZC3H12A, PML, GPS2, SCRIB, SERPINF2, FAM181B, AGFG2, CUZD1, STARD10, GPX1, WBP1L, AGPAT2, RXRA, POLR2J, KANK2, SH3TC1,
GATAD2A, RPLP1, CLCF1, MIGA2, RHPN1, ANKRD37, SLCO4A1, PPP4C, RIPOR3, KRI1, FES, SLC6A13, S100A4, CD151, CDK11A, LGALS9, PALD1, PLAUR, P3H4, FADS3, SLC5A3, GTF2E2, IL4R, SMG5, TPD52L1,
PLCG1, AGER, NOTCH4, IFI27L1, TRAPPC5, TMEM216, TMEM44, TNFRSF1A, LSM10, SMTN, ZNF467, MT-ND6, CPNE1, FAM167B, STIP1, EBI3, IL10RB, MMP9, RILPL2, IMPDH1, SERPINC1, LRP4, CEACAM19, MANF, EHMT1,
LATS2, SLC39A11, GNRH1, REXO4, MGAT1, DTYMK, NADK, ACOX2, TOR2A, CSF1, HVCN1, RBM38, UIMC1, TNFSF12, YKT6, GNB2, GABRR2, REP15, LCN10, MED20, ZNF692, FLT3LG, IRF1, PARVG, PIK3R2,
FBXO46, NXN, DVL1, TMEM71, GTF2IRD1, RFX1, PUS3, FZD9, SQOR, ZRSR2P1, EMX2, TSPAN14, NOS3, SCAMP2, PIK3CD, GIMAP1, BCAT2, KIF7, IHO1, ARAP1, SMIM3, HPR, CASP7, RSAD1, CD320,
UBAP1, MOB3A, ANPEP, PKN1, NELFA, YPEL3, CKS2, GRN, RPS19, MCRIP2, SLC75A1, RPL36, FOXF2, FZD8, SPOUT1, DEDD, TAL1, GEM, UNC119, BANP, RNF135, HSPB9, UNC93B1, STX11, DXO,
DHRS3, EIF1AD, SMOX, LSMEM1, LTBR, CASP1, RHBDF2, EGFL7, MAPKAPK2, GIT1, FOXD4L5, TRMT1, SLC52A3, PLEKHH3, ZDHHC7, INPPL1, PHETA1, KLKB1, VASP, TBX6, SPECC1L, SERPINH1, HDGF, RFNG, KLHL6,
SCARF2, NANOS2, RPS21, RECQL4, PODN, EIF4EBP1, MPZ, PACSIN2, CASP5, DAXX, PLTP, SCARF1, ZNF853, SIGIRR, DHRS4L1, RELA, ITPR3, ABCD4, GDF1, HSF4, SLC7A5, KCNK6, GPSM3, MRPS6, DTX3,
UBTD1, PCTP, PER1, PLIN5, LGALS9C, BNIPL, FLT4, HEBP2, WFS1, U2AF2, WDR45, ENGASE, MAP3K6, CCDC9, KAT8, SLC19A1, HIGD1B, ZDHHC18, PNP, POLR2J3, CFB, MBD3, RGL3, MT2A, MOV10,
EFNA4, CASP4, HMBOX1, RAB24, RBMS2, KLHL17, DMRTC1, CDC45, CSK, CHDH, RIN3, CELSR1, SRRT, LRRC3, PLIN4, TOR4A, DDIT4L, AANAT, IRF7, GSDMD, ODAD3, RNASEH2C, CEBPB, TMEM92, TNFRSF10B,
TCF7L1, JMJD6, TRAM2, PNPLA2, OTOS, TENT5C, CDK2AP2, TBX19, EZHIP, HK3, RCN3, ARHGEF19, PCBD1, BRAT1, ATG4B, MAX, ITGA7, CAPN2, CARD14, PXN, UBALD1, TRAF2, MACROD1, MIER2, TCF3,
ESAM, PARD6G, THOC6, LRRC32, SERF2, TMEM150A, RASIP1, A4GALT, MRAS, MICALL2, CGAS, SLC15A3, TPST2, FITM1, NOP2, CFD, PHF21A, SRARP, WDR6, GPR4, TSPO

Set: PD Up-Regulated Genes In Human Prefrontal Cortex PMID29375298
Study: PMID:29375298
